Organism: Mus musculus
Source: Enrichr library SysMyo Muscle Gene Sets
Set type: genes differentially expressed in disease samples or models against controls
Resource: http://sys-myo.rhcloud.com/

Up-regulated or higher (141):
2310001K24Rik, Acadsb, Actr1a, Ahsa1, Aldh3b1, Arhgef25, Atic, Atraid, Atxn7l3b, AU021092, B4galt1, BC052040, Bmp5, Bora, Btnl9, Cactin, Calcr, Capn3, Ccn4, Cep15, Chd2, Cilp, Cnot8, Coprs, Copz2,
Coq4, Cox7a1, Cox7a2l, Cpsf3, Crcp, Creld1, Ddx17, Dmrt1, Dnajb2, Dpm2, Dst, Elp2, Emc3, Enpp4, Fam193b, Fam20b, Fam76a, Fam78a, Fam98a, Farsb, Fastkd1, Fsd2, Glrx2, Gm12440, Gnmt,
Golgb1, Gpihbp1, Gprc5c, Gstt2, Gxylt1, Hp1bp3, Hsf2, Ift140, Il12a, Inpp5b, Ipmk, Itgb5, Jph2, Klhdc3, Krabd3, Laptm4b, Leprotl1, Llgl1, Lrp10, Malat1, Mcf2l, Mical3, Mlxip, Mrpl34, Mrps34,
Mylip, Natd1, Naxe, Ncbp2, Ndufa8, Nhlrc3, Nkain4, Nod1, Nudt9, Obscn, Ogdh, Osbpl11, Pik3ip1, Plcg1, Plekhg2, Plet1os, Polr2e, Polr2h, Polr3h, Prcd, Prkdc, Psmg2, Pycr1, Qng1, Rabggta,
Ralgapb, Reep1, Rock2, Rtca, Rtp3, Scn4b, Sec16a, Sidt2, Sipa1l2, Ski, Slc25a3, Snapc2, Sned1, Spata1, Stard3, Supt5, Tcea2, Thoc2, Timmdc1, Tlcd5, Tle2, Tmem115, Tmem127, Tmem147, Tmem14c,
Tmem42, Traf3ip2, Trappc10, Trim41, Ttn, Ube2i, Vcp, Vps26a, Wdr7, Wipf3, Wrnip1, Xpc, Zdhhc16, Zfp612, Zfp623, Zfp93

Gene list: MGS1387 Murine muscle 1d post treatment TLR4 agonist SE v control PBS treated GSE43373
Study: GSE43373
